Gene set: CPC013 ASC 24H-s1011-10.0
Species: Homo sapiens
Database: Enrichr library LINCS L1000 Chem Pert
Set type: genes differentially expressed after treatment with a drug or compound
Resource: https://clue.io/

Up-regulated or higher (44):
- HUS1 (HUS1 checkpoint clamp component)
- AHNAK (AHNAK nucleoprotein)
- KIAA0319 (KIAA0319)
- PTPN6 (protein tyrosine phosphatase non-receptor type 6)
- DICER1 (dicer 1, ribonuclease III)
- STK10 (serine/threonine kinase 10)
- XK (X-linked Kx blood group antigen, Kell and VPS13A binding protein)
- HSPG2 (heparan sulfate proteoglycan 2)
- NR0B2 (nuclear receptor subfamily 0 group B member 2)
- NTRK2 (neurotrophic receptor tyrosine kinase 2)
- DDX31 (DEAD-box helicase 31)
- MPZL1 (myelin protein zero like 1)
- DTL (denticleless E3 ubiquitin protein ligase adapter)
- PRDM5 (PR/SET domain 5)
- ARHGAP19 (Rho GTPase activating protein 19)
- DPP3 (dipeptidyl peptidase 3)
- GJD2 (gap junction protein delta 2)
- KDM4B (lysine demethylase 4B)
- APEH (acylaminoacyl-peptide hydrolase)
- ACAA2 (acetyl-CoA acyltransferase 2)
- PTK2B (protein tyrosine kinase 2 beta)
- SRCAP (Snf2 related CREBBP activator protein)
- HOXA11 (homeobox A11)
- CACNA1I (calcium voltage-gated channel subunit alpha1 I)
- TCF12 (transcription factor 12)
- BEX4 (brain expressed X-linked 4)
- ANXA2P1 (annexin A2 pseudogene 1)
- NUBP2 (NUBP iron-sulfur cluster assembly factor 2, cytosolic)
- CDK6 (cyclin dependent kinase 6)
- AP3S2 (adaptor related protein complex 3 subunit sigma 2)
- ERAP1 (endoplasmic reticulum aminopeptidase 1)
- PPP4C (protein phosphatase 4 catalytic subunit)
- CRISP3 (cysteine rich secretory protein 3)
- BNC2 (basonuclin zinc finger protein 2)
- ADRA1A (adrenoceptor alpha 1A)
- NR0B1 (nuclear receptor subfamily 0 group B member 1)
- ERG28 (ergosterol biosynthesis 28 homolog)
- TAF6 (TATA-box binding protein associated factor 6)
- INHBE (inhibin subunit beta E)
- CDK4 (cyclin dependent kinase 4)
- CCL25 (C-C motif chemokine ligand 25)
- IL16 (interleukin 16)
- SMC1A (structural maintenance of chromosomes 1A)
- KIAA0753 (KIAA0753)

Down-regulated or lower (41):
ACTL8 ADAM17 AKT1 ALG12 ATP5PO BAD BAHD1 BEND5 C6orf62 CADM4 CALR CAPN10 CCKBR CCL18 CCL5 CHD8 COPZ2 CRYGA CYP2D6 DBP DDX27 DHRS7 DNAJC1 DUSP7 EPB41L2
FBXO9 GNRHR GRN H2BC5 HMBS MYL9 PIK3CA RSU1 RUVBL1 SEC22B SPP1 STAT5B TBXA2R TCERG1 TIMM17B ZC2HC1C
